Organism: Homo sapiens
Source: Enrichr library LINCS L1000 Chem Pert
Set type: genes differentially expressed after treatment with a drug or compound
Resource: https://clue.io/

Up-regulated or higher (227):
AASS, ABCA5, ABCG1, ABHD6, ABI2, ACSBG1, ACSF2, ACTG1, ADAP2, ADCY2, ADH5, AFF1, AIRIM, AK2, AKAP8L, AKAP9, AKR1B1, ALDH1A3, ALDH3A1, ANKRA2, ANKRD10, AP2S1, APBA1, APEH, APOE,
APOOL, APPBP2, AQP1, ARHGAP28, ARHGAP33, ARID1A, ARL6IP1, ARRB2, ART1, ASIC2, ASMTL, ASRGL1, ATG9A, ATP11A, ATRX, AURKA, BAP1, BATF, BBX, BCLAF1, BFSP2, BIN2, BOP1, BSPRY, BTD,
C11orf71, C1QA, C1QB, C2orf42, C5, CACNA1F, CACNB2, CACNG5, CAMK2G, CAPZA2, CARMIL1, CASC3, CASP10, CASQ1, CAT, CCDC59, CCDC81, CCL25, CCR9, CD44, CD93, CDC40, CDH3, CDKN1B, CDKN1C,
CDV3, CENPS, CEP76, CEP85, CHD8, CHMP1B, CIB2, CILP, CLEC16A, CNPY2, COCH, COL10A1, COL19A1, COMT, COPS3, COPZ1, COPZ2, CREB1, CREM, CTBP1, CTSS, CYP3A43, CYTH1, DAPK1, DCLK1,
DDB1, DDX52, DGCR11, DHRS12, DICER1, DLGAP2, DMTN, DNAH9, DSG2, DTWD1, DUSP5, EDA, EDEM3, EIF2B3, EPHA7, EPS8, EPS8L1, ERG, EZH2, FAH, FAIM, FAM174C, FBXL6, FERMT2, FN1,
FOXC2, FRMPD1, GABRB3, GLP2R, GNAI3, GNAT1, GPR107, GPR22, GRN, GTF2E2, GULP1, HADHA, HEBP1, HEMK1, HIC2, HLF, HLTF, HNF4G, HNRNPAB, HNRNPUL2, HOMER2, HOXA1, HSP90B1, HSPA1L, HSPB1,
HTR5A, HYMAI, ICAM3, IFNGR1, IGFBP1, IGFBP2, IKBKB, IKBKE, INTS3, ITGB3, JAK3, JPT2, KIF18B, KNL1, KXD1, LAMB4, LAP3, MACROH2A1, MAP3K7, MNAT1, MOG, MPC2, MSX1, NFATC3, NPAS1,
NPBWR2, NPTN, NPTX1, NPY, NR2F6, OR10H2, OXSM, P2RY13, P4HA2, PHGDH, PLCB3, PMM2, PMP22, PMPCA, PNLIPRP2, POLD4, POLG2, PPIL2, PRCP, PRDM2, PRKAG2, PRKCQ, PRPSAP2, PSMD9, PTK2B,
PTPRF, PTPRJ, RAD51C, RARB, REEP5, REG1CP, RFC2, RPA2, RREB1, SH3BP5, SLC26A1, SOX11, ST3GAL6, STUM, SYK, TAF4, TAF7L, TCERG1, TM2D3, TM9SF2, TMT1A, TRIM13, UBE2C, UBQLN2, UTP14A,
UTP25, ZNF586

Down-regulated or lower (68):
AIF1, ANXA11, API5, AUP1, B4GALT7, BLTP2, CACNA1I, CACNA1S, CCDC33, DAXX, DCP1A, DCPS, DNAH3, DNPH1, EFCAB14, EGFR, EHBP1, EIF1, EIF2B1, EXOSC4, FAF1, FAM162A, FCER2, FCGBP, FGFR2,
FLOT1, FOLH1, FOXK2, FPGT, FUBP1, GABPB1, GNA12, GNL3L, HAND2, HDAC6, HK3, IL13RA1, INPP1, IPO9, ITGA2B, ITSN1, JMJD6, KAZALD1, KIAA0509, KIAA0513, LIPA, MST1R, NAV2, NR4A3, NSFL1C,
OGT, PLEKHH3, PSMD10, PSPH, RLBP1, SESN1, SKIC2, SLC25A14, SMNDC1, STAT5B, TALDO1, TANC2, TBK1, TCTN3, TMCO1, TRMT13, XPO7, YRDC

Gene list: CPC006 HT29 6H-BRD-K92317137-10.0
